# Sulfacetamide

Organism: Homo sapiens
Source: Enrichr library LINCS L1000 Chem Pert Consensus Sigs
Set type: genes differentially expressed after treatment with a drug or compound
Resource: https://maayanlab.cloud/sigcom-lincs/#/Download

Up-regulated or higher (248):
ABAT, ADA, AGPAT5, AGT, AGTPBP1, AHR, AHSG, AKT3, AP1M2, APBB2, ARFGEF2, ARID4B, ARMCX1, ARMCX5, ASCL1, BABAM2, BEX1, BTBD3, C1QL1, CA11, CALB2, CAMK2N1, CAST, CCDC86, CCNA2,
CCNB1, CCP110, CD200, CD58, CDH6, CDKN2C, CFAP20, CHGB, CHI3L2, CHST2, CKLF, CNPY3, COG7, COL4A5, COL4A6, COL5A2, CP, CSGALNACT1, CSTB, CX3CR1, CXCL13, DCK, DEPTOR, DHRS2, DLK1,
DMD, DMXL1, DNTT, DSP, DTX4, EFHD2, ENC1, ENOPH1, ENTPD1, ERLIN2, FABP7, FAF1, FAM216A, FANCL, FCGBP, FGA, FGB, FGG, FUT9, FXYD3, FZD7, GABRP, GALNT3, GCA, GFAP,
GOLGA8H, GPN1, GTPBP8, GUCY1A1, GUCY1B1, GYG1, HDAC9, HHEX, HK2, HS3ST1, IRF8, ITGAM, ITM2C, KCNMB1, KIF1A, KLK2, KLK5, KLK6, KRT16, KRT18, KRT19, KRT23, KRT6A, KRT7, KYNU,
LAT2, LCN2, LHPP, LMO2, LPAR6, LRRC8D, LTF, LXN, LY6D, LZTFL1, MAGEA12, MAGEA3, MAGEA6, MAGEH1, MAP3K8, MARCKSL1, MDFIC, ME2, MFF, MID1, MMP7, MSMB, MT1G, MT1H, MT2A,
MUC16, MYOF, MYRF, NCAM1, NCAPD3, NHERF1, NOVA1, NPY, NR2F6, NRCAM, NREP, NRXN2, NTS, NUP85, OAT, OLFML2A, OLR1, ORM1, PADI2, PAK1, PAXBP1, PAXIP1, PCCB, PCLAF, PCNA,
PCP4, PEG3, PFKP, PIH1D1, PKP4, PLAC8, PLK2, PLOD2, PNMA8A, POLR2I, POSTN, PPIF, PRKD3, PROM1, PRP4K, PSCA, PSMD10, PTGIS, PTPRN2, PTTG1, PUF60, QPCT, R3HDM1, RAB25, RAB4A,
RAP1GAP2, RAP1GDS1, RARRES1, RASA1, RBM7, REV3L, RFC5, RGS10, RNF128, RNF130, RNF138, RPRD1A, RTN1, RTP4, RUFY3, S100A7, S100A8, S100P, SCG5, SCN3A, SERPINB2, SEZ6L2, SHQ1, SIK3, SLC12A8,
SLC15A2, SLC25A36, SLC2A5, SLC4A4, SLPI, SMCHD1, SMS, SMYD2, SNAP25, SPATS2L, SPINT2, ST6GAL1, STK38L, STX1A, SUB1, TACSTD2, TBCB, TCEAL1, TEX10, TF, TFF1, THSD7A, TJP2, TM4SF1, TMEM14A,
TMEM185B, TMEM267, TMT1A, TNF, TPD52L1, TRAPPC3, TRAPPC8, TRIAP1, TXNL1, TYMS, UBE2A, UCHL1, UCK2, UQCRFS1, VSNL1, WDR41, WDR59, ZBTB11, ZNF415, ZNF518A, ZNF544, ZNF586, ZNF83

Down-regulated or lower (247):
CD59, SCD, PRDX2, DAB2, SERPING1, GLTP, RNASE1, ATP8B1, EPHX1, BCAT1, CHAC1, F13A1, ADIRF, PHF20, DOCK4, ZNF160, SLC39A8, DLC1, FSCN1, GAS6, CLU, DKK3, LYVE1, CPM, KLF6,
ERG, SH2B2, WDTC1, ZNF721, LPL, ZNF430, SDF4, C1QB, CCL19, RBM3, ERGIC2, F3, ZBTB16, APOD, TIE1, NDNF, FKBP11, RPS27L, COXFA4, PRKAR2B, RFTN1, TMBIM6, TIMP3, MYO1D, MAFB,
CCN1, CYP4B1, TCEAL9, CTH, SLC27A3, EIF2S3, ZNF611, FCGRT, CD163, CIT, RPL36, TNFRSF25, ACKR1, STK10, ZFP36L1, NDUFA6, SELENBP1, ODC1, ST3GAL1, SFTPD, TAGLN2, FASN, SNAI2, PDGFC, CXCL14,
SLC7A5, MCUR1, RPS6KA2, EGR3, HLA-B, LY96, RBMS1, TSPYL2, AQP3, PDZK1, MECOM, AREG, PAPSS2, HOXD1, C1QA, DPYSL3, MSMO1, ATF3, APOLD1, GPX4, NMRK1, NR4A1, FABP4, RBBP5, CRK,
PCK1, CEBPD, TGFBR2, TMBIM4, C7, CD81, MYH11, STAB1, ETS2, SPARC, TUBB2B, DEPP1, LUM, MSLN, CFD, GINS4, AP1S1, NRBF2, PFKFB3, MCOLN1, CSRP2, BPHL, IGFBP2, THBS1, CTSA,
MS4A4A, ECM1, LSM5, RGL1, IRF7, LEFTY1, TSPAN4, JMJD6, IFI27, ENGASE, PKM, DDIT4, CDKN1A, TNNC1, EPAS1, CD52, SDCBP, CCDC69, ZNF44, CD209, CAV1, SERINC1, UBE2G2, HOXC6, IL7R,
TUBB2A, CLC, BST2, IFI6, SYBU, CCL13, TCIM, MAP1LC3B, TMEM204, ADGRF5, LTB, FSTL1, NOSIP, CPA3, TFPI, TWIST1, FADS3, KCTD12, RGCC, SAR1A, AUTS2, MS4A1, RCN1, ABCA8, GAA,
PLIN1, ADIPOQ, MAOB, CYP51A1, MGLL, CYB5R1, ABCC3, SDC4, PCDH9, CASP2, LHFPL6, TAOK1, BEX3, SERF2, TSPAN13, FBLN1, NNMT, PMP22, CTSZ, DLX2, TLR4, SSR3, VWF, CES3, DHCR24,
NRN1, PLTP, SLCO3A1, CHP1, SGSH, CXCL12, CST3, SERPINE2, ADI1, TKT, MAB21L2, SH3BGRL3, GEM, SELENOP, FTH1, PER1, EFNB2, LPIN2, RBP4, TSPAN8, HMOX1, IL32, FLNA, A2M, GNG11,
GOLT1B, ADH1B, CSF2RB, DCN, GPC4, CDH5, PRELP, MMD, GTF2H3, CLIC5, SPINK4, SLC7A11, PHLDA1, LAMP3, TCL1A, TNC, GGH, CD36, UBE2B, PDZD2, RPS17, CNIH4
